Organism: Homo sapiens
Source: Enrichr library LINCS L1000 CRISPR KO Consensus Sigs
Set type: genes differentially expressed after knockdown, knockout, mutation or overexpression of the named gene
Resource: https://maayanlab.cloud/sigcom-lincs/#/Download

Up-regulated or higher (244):
ADD3, ADIRF, AGRN, ALCAM, AMOTL2, ANXA3, APOBEC3G, AQP3, AREG, ARMCX1, ASAP2, ASS1, AZU1, BEX1, BEX3, BIRC3, BPI, C3, CASP10, CCL20, CCL5, CD38, CD46, CD58, CD74,
CDC42EP3, CEACAM6, CFB, CHAC1, CHMP5, CITED2, CLC, CLEC11A, CLEC2B, CNIH4, COMT, CRABP2, CSF2RB, CST7, CSTA, CTNNAL1, CTSG, CXCL1, CXCL10, CXCL11, CXCL8, CYP1B1, CYP51A1, DDIT3, DDX60,
DEFA4, DEFB1, DEGS1, DKK1, DLC1, DLK1, DNAJA3, DNAJB9, DUOX2, ECM1, EIF5A, ELANE, EPB41L1, ERLIN1, FABP4, FAM171A1, FBXO28, FBXW2, FCGR3B, FIS1, FKBP11, G0S2, GIMAP4, GNG11, GPRC5A,
GREM1, GTPBP2, GUK1, GZMA, HBB, HBD, HERC6, HMGA1, HMGCS1, IARS2, ICAM2, ID1, IFI27, IFI44, IFI44L, IFI6, IFIH1, IFIT1, IFIT2, IFIT3, IFIT5, IFITM1, IFRD1, IGFBP6, IGLL1,
IL18RAP, IL1B, IL7R, INAVA, INPP4B, IPO13, ISG15, ISG20, ITGA4, JCHAIN, KCNJ15, KLF2, KLK10, KLK11, KLK6, KLRB1, KRT13, KRT23, LAMP2, LAPTM4B, LCN2, LDB2, LGALS1, LGALS3BP, LPAR1,
LST1, LXN, LY6E, LY96, LYPD1, MAL, MCFD2, MDK, MECOM, MEIS2, MIF, MMD, MMP1, MMP7, MPO, MSL1, MSLN, MSMO1, MX1, MX2, MYBL1, MZB1, NDFIP1, NFIL3, NID2,
NT5E, NVL, OAS1, OAS3, OLFM4, OPTN, ORAI3, PDGFC, PDZD8, PDZK1IP1, PF4, PFDN4, PHLDA1, PHLDA3, PI3, PIEZO1, PLK2, PNMA8A, POU2AF1, PPBP, PPDPF, PPP1R1A, PRDX2, PRKAR2B, PRKCI,
PRTN3, PTEN, PTP4A1, PTPRK, PTX3, PYCARD, QSOX1, RAB5B, RGCC, RGS4, RGS5, RHCG, RNASE3, RNF167, RNF19B, RPL36, RSAD2, RTP4, S100A12, S100A8, S100A9, S100P, SCAND1, SERPINB2, SERPINE2,
SERPINI1, SFRP4, SLC6A14, SLPI, SP110, SPRR3, SRGN, STAT1, STC2, STEAP1, STK38, SUPV3L1, SVIL, TAC1, TARP, TENT5C, TFPI2, TGFA, THBD, TIMP3, TM4SF1, TMEM140, TMEM255A, TMEM63A, TNFAIP3,
TNS1, TOB1, TRIB2, TRIM22, TRIM8, TSC22D3, TSNAX, TTC9, UCHL1, UQCR11, UROD, VEGFA, VLDLR, WDTC1, XAF1, XCL1, ZC3H12A, ZNF217, ZNF512B

Down-regulated or lower (246):
ABCA1, ABCA6, ABCG1, ABCG2, ABR, ACKR3, ACTA1, ACTB, ACTC1, ACTG2, ADAM28, ADAMTS5, AGPAT5, AGR2, AHI1, ALDH1A1, AMDHD2, ANKRD10, ANO1, ANOS1, AP5M1, APOD, AQP4, ARHGAP44, ASRGL1,
ATP1B3, BAALC, BAD, CADM1, CCL18, CCL19, CCNB1, CD14, CD1E, CDC20, CDC42, CDH1, CDH17, CENPE, CLCA1, CLU, CNR1, COBL, COL3A1, COLEC12, CORO1C, CP, CPS1, CTSZ, CXCL5,
CYBA, CYCS, CYP26B1, CYP3A5, DAPK1, DDX39A, DDX3Y, DHFR, DHRS2, DIO2, DMD, DPY19L1, DRC9, DSG1, DYNC1LI2, EDNRB, EIF1AY, EIF5, EPHX2, EZR, F2RL1, FABP7, FAM169A, FAR2, FBP1,
FCGBP, FKBP5, FMO5, FOXG1, FRS2, FUCA1, FZD5, GAB2, GALNT12, GATA6, GINS2, GLA, GOLIM4, GPC3, GPM6A, GPR37, GRB14, GSTA1, HEPH, HEY1, HLA-DQB1, HMGCS2, HNRNPA2B1, HNRNPD, HPGD,
HS2ST1, HS3ST1, HSD17B11, HSD17B2, IDH3A, IKZF1, IL17RB, IL1R1, IQGAP2, IRF8, KDM5D, KIF1B, KIF20A, LAP3, LGALS4, LGR4, LIMD1, LMNB1, LMO4, LRRC59, MAGEA1, MAGEA12, MAGEA3, MAGEA6, MAN1A1,
MAN2A1, MAOB, MAP2K6, MAP7, MAPK6, MARCO, MB, MCM5, MEF2C, MEP1A, MFHAS1, MSX1, MT1E, MT1F, MT1G, MT1H, MT1M, MUC2, MYBPC1, MYO5C, NAXD, NFATC1, NKX2-1, NOP56, NOVA1,
NRCAM, OXA1L, PCNA, PDE4DIP, PDK3, PDLIM3, PDZK1, PERP, PFKP, PLA2G2A, PLA2G7, PLEKHB1, PMP22, PNN, PON3, POSTN, PPFIA1, PPP1CA, PRC1, PRDX1, PRMT1, PSD3, PUF60, RAB4A, RASSF2,
RBM47, RBPJ, RELB, RGS13, RHOBTB3, RNPS1, ROR1, RPL10, RPS4Y1, S100A10, SATB2, SCAMP1, SCGB1D2, SCGB2A2, SELENOP, SERPINB9, SERPINF1, SFPQ, SFTPA2, SFTPB, SFTPC, SFTPD, SH3BP4, SI, SLC16A1,
SLC1A1, SLC20A1, SLC23A2, SLC26A3, SLC27A2, SLC38A1, SLC39A8, SLN, SMPDL3A, SNRPA, SNRPB, SOX4, SPARCL1, SPON1, SPP1, SRC, SRPX, SRSF1, SRSF7, SYNM, TCF4, TCIM, TCP1, TFF1, TFF3,
TMEM100, TMEM14A, TMEM176A, TMEM176B, TMEM45A, TNC, TOX3, TPPP3, TSPAN8, TUBB, TUBB4B, TYMS, U2AF1, UBE2S, UGT2B17, VOPP1, VSIG4, WDR1, XPO7, ZNF207, ZNF589

Gene set: PPP2R2C
